Organism: Homo sapiens
Source: Harmonizome dataset CMAP Signatures of Differentially Expressed Genes for Small Molecules
Set type: small molecule perturbation
Association: gene-small molecule associations by differential expression of gene following small molecule perturbation
Measurement: gene expression by microarray

Increased expression (97):
- GAP43 (growth associated protein 43)
- MFSD11 (major facilitator superfamily domain containing 11)
- DIP2C (DIP2 acetate--CoA ligase C (putative))
- CDH6 (cadherin 6)
- CLTA (clathrin light chain A)
- FBRS (fibrosin)
- CACNA1A (calcium voltage-gated channel subunit alpha1 A)
- UBQLN4 (ubiquilin 4)
- MMP25 (matrix metallopeptidase 25)
- LILRB3 (leukocyte immunoglobulin like receptor B3)
- MIIP (migration and invasion inhibitory protein)
- CORT (cortistatin)
- ROBO4 (roundabout guidance receptor 4)
- ZFHX2 (zinc finger homeobox 2)
- VDR (vitamin D receptor)
- TTF2 (transcription termination factor 2)
- NPEPL1 (aminopeptidase like 1)
- CC2D1A (coiled-coil and C2 domain containing 1A)
- ZC3H7B (zinc finger CCCH-type containing 7B)
- CALB2 (calbindin 2)
- EFR3B (EFR3 homolog B)
- RAMP1 (receptor activity modifying protein 1)
- PFKFB2 (6-phosphofructo-2-kinase/fructose-2,6-biphosphatase 2)
- GNL1 (G protein nucleolar 1)
- DUSP26 (dual specificity phosphatase 26)
- BIRC7 (baculoviral IAP repeat containing 7)
- MUC5AC (mucin 5AC, oligomeric mucus/gel-forming)
- SAMD14 (sterile alpha motif domain containing 14)
- TUT1 (terminal uridylyl transferase 1, U6 snRNA-specific)
- ANKRD12 (ankyrin repeat domain 12)
- PHF3 (PHD finger protein 3)
- BAMBI (BMP and activin membrane bound inhibitor)
- FGFR1 (fibroblast growth factor receptor 1)
- IBSP (integrin binding sialoprotein)
- MAP1A (microtubule associated protein 1A)
- H6PD (hexose-6-phosphate dehydrogenase/glucose 1-dehydrogenase)
- SCNN1A (sodium channel epithelial 1 subunit alpha)
- ZNF688 (zinc finger protein 688)
- ADGRB2 (adhesion G protein-coupled receptor B2)
- RARA (retinoic acid receptor alpha)
- AGPAT2 (1-acylglycerol-3-phosphate O-acyltransferase 2)
- LILRA4 (leukocyte immunoglobulin like receptor A4)
- LAMA2 (laminin subunit alpha 2)
- MAB21L4 (mab-21 like 4)
- RPL7 (ribosomal protein L7)
- UBTD1 (ubiquitin domain containing 1)
- CYP27A1 (cytochrome P450 family 27 subfamily A member 1)
- SLC6A11 (solute carrier family 6 member 11)
- PDE8B (phosphodiesterase 8B)
- LIMS2 (LIM zinc finger domain containing 2)
- SNAP25 (synaptosome associated protein 25)
- PELP1 (proline, glutamate and leucine rich protein 1)
- ADK (adenosine kinase)
- SLC67A1-AS (SLC67A1 antisense RNA)
- VGF (VGF nerve growth factor inducible)
- COMT (catechol-O-methyltransferase)
- CIITA (class II major histocompatibility complex transactivator)
- PLCG1 (phospholipase C gamma 1)
- DGCR11 (DiGeorge syndrome critical region gene 11)
- CPM (carboxypeptidase M)
- CPTP (ceramide-1-phosphate transfer protein)
- ATP8B2 (ATPase phospholipid transporting 8B2)
- TRAPPC14 (trafficking protein particle complex subunit 14)
- RAB40B (RAB40B, member RAS oncogene family)
- EFNB3 (ephrin B3)
- GIT1 (GIT ArfGAP 1)
- SCN5A (sodium voltage-gated channel alpha subunit 5)
- CROT (carnitine O-octanoyltransferase)
- MT3 (metallothionein 3)
- APH1B (aph-1B gamma-secretase subunit)
- SPDEF (SAM pointed domain containing ETS transcription factor)
- OR10H1 (olfactory receptor family 10 subfamily H member 1)
- PPARA (peroxisome proliferator activated receptor alpha)
- IGHA1 (immunoglobulin heavy constant alpha 1)
- SPATA2L (spermatogenesis associated 2 like)
- TMCC2 (transmembrane and coiled-coil domain family 2)
- MYF6 (myogenic factor 6)
- RAB2A (RAB2A, member RAS oncogene family)
- CHRNA2 (cholinergic receptor nicotinic alpha 2 subunit)
- FGF6 (fibroblast growth factor 6)
- CAMKV (CaM kinase like vesicle associated)
- HAMP (hepcidin antimicrobial peptide)
- MAP1B (microtubule associated protein 1B)
- BMP2K (BMP2 inducible kinase)
- POMT2 (protein O-mannosyltransferase 2)
- GPX3 (glutathione peroxidase 3)
- PRB1 (proline rich protein BstNI subfamily 1)
- PRB3 (proline rich protein BstNI subfamily 3)
- MOB3B (MOB kinase activator 3B)
- POU5F1B (POU class 5 homeobox 1B)
- VIPR2 (vasoactive intestinal peptide receptor 2)
- EIF4E (eukaryotic translation initiation factor 4E)
- KCNF1 (potassium voltage-gated channel modifier subfamily F member 1)
- ERN2 (endoplasmic reticulum to nucleus signaling 2)
- SH2B1 (SH2B adaptor protein 1)
- SLC12A4 (solute carrier family 12 member 4)
- ALX3 (ALX homeobox 3)

Decreased expression (99):
ACACA, ADAM15, AKT1, APOC2, ARHGAP45, ARL4A, AVEN, BABAM1, BSG, BST1, CA7, CHAC1, COMMD9, CSTPP1, CTDP1, DHRS7B, DHX8, DOLK, DPF2, EMC9, ENTPD6, ERCC2, ERI3, ETFB, FAM168B,
FBXL6, FES, FZD2, GAB2, GALNS, GBA1LP, GEMIN4, GTPBP2, H1-10, HYAL2, IFITM3, IP6K1, ISG15, JMJD4, KEAP1, KLF13, KLHL21, LIG1, LMTK1, MGMT, MINDY1, MPG, MPV17, MYO9A, NADSYN1,
NCAPH, NCF1C, NDUFC1, NFE2, NRBP1, NSUN5P1, OGDH, ORC1, PAGR1, PCBD1, PCTP, PKN1, PLEKHM2, POP7, PPIEL, PPP4C, PTOV1, PTPN9, PTPRCAP, QPRT, RAB4B, RASSF1, RBM10, RNF123, SAC3D1,
SARS2, SLC35H1, SMG9, SNX6, STARD3, STN1, SUPT3H, TGFBRAP1, TMEM109, TRAIP, TST, TTPAL, UFD1, USP5, VILL, VPS28, VPS52, WASHC3, WDR19, WDR6, YIPF1, ZC3H3, ZNF408, ZNHIT2

Gene set: ampyrone-1402
